CRCGN016_MCF10A.TP53.M_24H:L05
Homo sapiens, Harmonizome dataset Carcinogenome Chemical Perturbation Carcinogenicity Signatures

hydrazine sulfate 33.27 um perturbation at 24 h in MCF10A.TP53.M (Carcinogenome)

Set type: small molecule perturbation
Association: gene-small molecule perturbation associations by differential expression of gene following small molecule perturbation
Measurement: gene expression by L1000 assay

Increased expression (35):
- KCTD5 (potassium channel tetramerization domain containing 5)
- CCDC92 (coiled-coil domain containing 92)
- SPAG4 (sperm associated antigen 4)
- MAMLD1 (mastermind like domain containing 1)
- TSPAN6 (tetraspanin 6)
- NUP205 (nucleoporin 205)
- SYNGAP1 (synaptic Ras GTPase activating protein 1)
- CYREN (cell cycle regulator of NHEJ)
- WIF1 (Wnt inhibitory factor 1)
- CUL1 (cullin 1)
- ACAA1 (acetyl-CoA acyltransferase 1)
- GLRB (glycine receptor beta)
- MKLN1 (muskelin 1)
- PEX12 (peroxisomal biogenesis factor 12)
- HELZ (helicase with zinc finger)
- BHLHE40 (basic helix-loop-helix family member e40)
- LTF (lactotransferrin)
- MSRA (methionine sulfoxide reductase A)
- ACSS3 (acyl-CoA synthetase short chain family member 3)
- NME4 (NME/NM23 nucleoside diphosphate kinase 4)
- TMEM255A (transmembrane protein 255A)
- SFTPD (surfactant protein D)
- ADRB2 (adrenoceptor beta 2)
- DNM1L (dynamin 1L)
- RBM28 (RNA binding motif protein 28)
- TRIM24 (tripartite motif containing 24)
- COX6A2 (cytochrome c oxidase subunit 6A2)
- PACRG (parkin coregulated)
- COX10 (cytochrome c oxidase assembly factor heme A:farnesyltransferase COX10)
- VSNL1 (visinin like 1)
- EZH2 (enhancer of zeste 2 polycomb repressive complex 2 subunit)
- DGKG (diacylglycerol kinase gamma)
- CREB3L2 (cAMP responsive element binding protein 3 like 2)
- GYS1 (glycogen synthase 1)
- MAGED1 (MAGE family member D1)

Decreased expression (49):
CDKN1B, KIF14, BASP1, THAP11, ENOPH1, CRK, TOR1A, HIF1A, MXRA8, CEBPB, BPHL, CXCL14, RNF13, ZNF281, PDGFRL, NUP93, MAGI1, PSMD7, STIL, RPN1, CHFR, CBR3, STK25, IRX4, ASAP2,
NINJ1, HEXB, GALNT6, EVI2A, STXBP2, ATXN3, DEGS1, RRAGC, IGFBP7, MTARC1, FMNL1, KANK3, PCNP, MEOX1, TKT, OLFML2A, RBBP5, RWDD3, LPGAT1, LMO2, USB1, CCDC85C, OMD, SBDS
